Organism: Mus musculus
Source: Enrichr library RNAseq Automatic GEO Signatures Mouse
Set type: genes differentially expressed between conditions of a GEO RNA-seq study

Up-regulated or higher (250):
Limch1, Chdh, Pccb, Sclt1, Paxip1, Cachd1, Ms4a3, Taf1, Tubgcp2, Dtymk, Tamm41, Mylk, Tube1, Usp1, Polr2d, Ankrd26, Actl6a, Top3b, Mbnl3, Atp5f1a, Dync2i2, Hmga1, Selenoh, Tspan8, Phf7,
H2az2, Polr2a, Mpo, Cwc22, Flt3, Thoc3, Anapc1, Wrnip1, Snrnp25, Zkscan17, Csrp2, Tmem150b, Sfmbt1, Itpa, Mipep, Dhx9, Phpt1, Ccdc57, Matk, Zfp35, Hs2st1, Mttp, Lect2, Larp7, Kctd3,
Slco3a1, Npr1, Cdk5rap2, 2700049A03Rik, Thg1l, Igfbp4, Mamdc2, Prdx4, Nedd4, Atr, Oxnad1, Anln, Khsrp, Nanp, Rad51b, Fam216a, Dnajc6, Snrpa, Rfc4, Gm12502, Gle1, Ubr7, Brd8, Spocd1, Odf2l,
Me1, Strbp, Hmgcs1, Ctdspl2, Net1, Cgnl1, Ahctf1, Btnl9, Fdps, Srd5a1, Fech, Tfdp2, Ankrd54, Opa1, Emg1, Tut4, Cep89, Ints1, Smpd4, Tyms, Snrnp200, Glb1l3, Slc25a4, Nup37, Hnrnpr,
P2rx3, Mcpt8, Mrpl18, Mrpl35, Gm8186, Cibar1, Hmgb3, Mettl6, Hnrnpa0, Rnf26, Ankrd10, Msh2, Pcnt, Hspb6, Rtkn2, Haus4, Stag1, Elp3, Lin9, Retsat, Accs, Dsn1, Adamts17, Acat2, Rpl5,
Gm8203, Tdg, Phgdh, Fh1, Septin11, Rpap3, Pfas, Pms2, Nup210l, Tmem218, Atad5, Adgrg2, Mrpl45, Coq7, Nrm, Blm, 4930579G24Rik, Zfp395, Dtd1, Mettl14, Cmss1, Twnk, Map3k6, Gfi1, Nsmce4a,
Maz, Matn3, Lmln, Anapc5, Dbr1, Gm14276, Pcdhgc3, Acss1, Hmgb1, Cth, Gm7488, Syne2, Dtwd1, Saal1, Sars2, Cenpu, Gstcd, B3gnt5, Pgrmc1, Lsm4, Sqle, Ptprt, Haus5, Taf5l, Bambi-ps1,
Zfand4, Cryz, Spink2, Zfp184, Pmf1, Far2, Prx, Suclg2, Spata7, Rtel1, Akip1, Tchh, Nudt21, Polr2b, Iars2, Clec11a, Slc28a2, Rps6ka5, Casp8ap2, Rbmx, Cyp51, Gm15387, Stard10, Dync1i1, Idi1,
Mnd1, Alg10, Blmh, Stard4, Smc5, Banf1, Abcb8, Mtbp, Guf1, Ppie, Gabpb2, Cntln, Topbp1, Mtrex, Pdlim1, Nudcd2, Psph, Smc3, Mutyh, Arhgef38, Haus1, Mtdh, Fmr1, Trim45, 2810025M15Rik,
Ddx20, Srebf2, Sf3a3, Lrrcc1, Fam221a, Tubgcp3, Erfe, Gm4617, Elane, Ube2e3, Siglecg, Slc28a2b, Rfwd3, Adgrd1, Glis3, Gstm1, Top3a, Shroom3, Abcb1b, Ccar2, Hmgn5, Gimap9, Dhcr24, Slc4a8, Sord

Down-regulated or lower (250):
5031439G07Rik, Abcc3, Abi3, AC125149.1, Ace, Actn1, Acvrl1, Adam15, Adam8, Adora3, Ahr, AI607873, AIM1, Anxa6, Ap2a2, Ap5s1, Apobr, Arhgef37, Arl4c, Atosb, Atp7a, Bank1, Basp1, BC037034, Bcl3,
Borcs6, Bst1, C130050O18Rik, C4b, C9orf72, Cacna1e, Camk1d, Camk2d, Camta2, Capn2, Ccl6, Ccnd3, Ccr1, Cd200r1, Cd200r4, Cd274, Cd300lb, Cd300ld, Cd300ld3, Cd52, Cd68, Cd74, Cd84, Cdk2ap2, Celf4,
Cfp, Ckb, Clcf1, Clec4a1, Clec4a3, Clec4n, Clec7a, Clmp, Cnr2, Colec12, Csf1r, Csf2rb2, Csf3r, Cstb, Ctsc, Ctsd, Ctss, Cxcl16, Cyria, Cyth4, D030025P21Rik, Degs1, Dok2, Dse, Ecm1,
Eeig1, Ehbp1l1, Emilin2, Epsti1, Etv5, Evi2a, F11r, Fam234a, Fblim1, Fcgr1, Fcgr4, Filip1l, Fpr1, Furin, G6pdx, Galnt9, Gbp9, Gch1, Gcnt2, Glrx, GM10717, Gm28845, Gngt2, Gpr137b, Gpr35,
Grn, Gsap, Hacd4, Hif1a, Hmox1, Hs6st1, Ifi204, Ifi27l2a, Ifitm3, Ifitm6, Il10ra, Il13ra1, Il17ra, Il18, Il27, Il4ra, Irak2, Irf5, Itgb2, Kif1c, Klra2, Lair1, Laptm4a, Lfng, Lilrb4a,
Lipa, Lrg1, Lrp1, Lrrc25, Lsp1, Ltbp2, Lyn, Lyz1, Lyz2, Macir, Mef2c, Mfsd6, Mpeg1, Ms4a4a, Ms4a6d, Psap, Mvp, Nab2, Nabp1, Naga, Nectin2, Nfam1, Niban2, Npc2, Nt5e,
Ntng2, Nxpe5, Olfm1, P2ry10b, P2ry6, Padi4, Parp3, Pcdh17, Pik3ap1, Pik3r5, Pilra, Pira1, Pira13, Pira2, Pirb, Plekho1, Plekho2, Polb, Ppp2r5b, Prr13, Ptafr, Ptger4, Ptgfrn, Ptms, Ptpn1,
Ptprj, Rab11fip5, Rab32, Rab5c, Rara, Rhbdf2, Rhou, Rin2, Rnase6, RP23-145I16.3, Samd9l, Samhd1, Scimp, Serpind1, Sfxn5, Sgpl1, Sh3bp2, Sh3glb1, Sh3tc1, Shisa5, Shtn1, Siglec1, Siglece, Sipa1l2, Sirpa,
Sirpb1a, Sirpb1b, Sirpb1c, Slc11a1, Slc12a9, Slc15a3, Slc2a6, Slc7a7, Slfn1, Slfn4, Smox, Snx1, Snx10, Xdh, Sp140l2, Sphk2, Spint1, Stk40, Tarm1, Tbc1d9, Tbxas1, Tgfbi, Tgfbr2, Themis2, Tlr13,
Tlr8, Tmem106a, Tmem268, Tnfaip2, Tnfrsf23, Lcp1, Tpd52, Treml6, Trex1, Trip6, Trpm2, Ttyh2, Tuba1a, Tyrobp, Ugt1a7c, Unc93b1, Vcan, Vsir, Wfdc17, Wsb2, Zbtb7b, Zfp467, Zfp608, Zfp658, Zswim6

Gene list: Profiles Mll-Af9 Treated Ds-5272 GSE135008 1
Study: GSE135008
